# POLE3

Organism: Homo sapiens
Source: Harmonizome dataset CM4AI KOLF21J CRISPRi Gene Perturbation Atlas
Set type: gene perturbation
Association: gene-gene perturbation associations by differential expression of gene A following perturbation of gene B
Measurement: gene expression by RNA-seq

polymerase (DNA directed), epsilon 3, accessory subunit. POLE3 is a histone-fold protein that interacts with other histone-fold proteins to bind DNA in a sequence-independent manner. These histone-fold protein dimers combine within larger enzymatic complexes for DNA transcription, replication, and packaging.[supplied by OMIM, Apr 2004] (NCBI Entrez Gene Database, 54107)

Increased expression (246):
CCL5, KCNJ8, ZMYND15, CLEC4M, EFCAB12, ZBTB16, CIB4, LYPD5, RGS8, SCN10A, KRT86, PHF24, MEIS1, BCO1, KCTD4, LCP2, SLC22A6, ABCG2, TBPL2, DRD4, SPATA32, CCDC38, GDNF, SSTR5, CSTL1,
TKTL1, KLRK1, CYP2E1, CD160, CELA3B, NOD2, MAS1, RASSF10, SPDYE4, TNFSF15, PBOV1, GPR26, ATOH8, BMP3, CSNK2A3, RNF39, DSCAM, CYP4A22, OR6J1, PANO1, SGCA, KRT78, TCAF2, RFX6, TNIP3,
STRA8, ADAMTSL5, TNFRSF9, NEUROG3, DPPA3, COPZ2, GNG13, SPINK13, ERAP2, CIMIP2C, MCHR1, SCEL, MYH1, ADGRG3, SPEM1, CEACAM6, APOBEC3H, PAPOLB, SERPINA1, IMPG1, CES4A, SPATS1, EXOC1L, SMIM35, LY6L,
CPHXL, CGB3, DIPK2B, RTL9, PLAAT4, TENT5C, ALPG, MS4A5, ASIC5, DMP1, COX7B, OR5H2, FAM3D, HNF4A, GJA9, CD6, MYBPHL, NAPSA, CEMP1, IFIT2, ERVFRD-1, FRK, PGA5, LRRC3C, NR0B1,
CDKN2C, MIP, BHLHA9, SCRT1, ANXA13, CALCA, SLC5A1, FAM161B, CFI, LMOD3, TRIM55, SPINK9, BPIFB1, CLRN1, HHATL, KCNS2, ADGRA1, OTC, GP5, MRLN, GAL3ST2, MUC17, GP1BB, FEZF2, FCN1,
ACSM4, MLIP, ZC3H12D, GSDMC, LY6G6C, BHLHA15, TMEM255A, CLEC18A, ARHGAP40, KLHDC1, GPR148, GPR149, COX5A, HMGB4, CYP2D6, LHX5, PENK, PNLIP, PRSS38, GSTA1, MAPK11, ZBED6, PITX1, IRX1, FUT3,
VTCN1, CDCP2, NLRP14, ALG13, TAS2R46, CIB3, ATP6V0D2, LYZL4, BPIFC, PRRX1, ABRA, BANF2, RNASE1, TWIST1, GALP, CD3G, KIF1C-AS1, ACP7, HCLS1, GAREM1, DXO, DNAH10, FAM20C, NOP56, H3-3A,
SPSB4, VPS13D, A2M, ZNF407, HTR2C, ELOVL1, FAM50A, OR2F1, CNMD, C17orf107, TAF2, CKAP2, NOB1, TMEM14C, FGF6, HMGA1, PAAF1, ZMAT3, EXOSC8, NIPA2, EIF1AX, STT3A, DLD, GFM1, CENPH,
IQGAP3, RTCB, HRAS, COX7A2L, SYCP2L, THOC3, RAB15, RALBP1, MFSD11, SYNPO2L, RCC1L, RPL27A, CYP26A1, ECI1, C4orf51, CYP2B6, EMILIN3, RPS21-DT, CNGA4, TSKS, LRRN1, ATP5PD, ZBTB44, IPO9, RPSA,
PDCL3, GRM1, PIGBOS1, ZNG1C, KATNIP, RRS1, TKFC, SMAD4, NAAA, XIRP2, GTF2H2C, APIP, ZNF385A, RNF126, ERN1, POGLUT3, TMEM130, CD59, ZNF507, TOMM5, CRYBG2

Decreased expression (123):
- VSTM5 (V-set and transmembrane domain containing 5)
- COL6A3 (collagen type VI alpha 3 chain)
- TMEM171 (transmembrane protein 171)
- SMC1B (structural maintenance of chromosomes 1B)
- TXLNB (taxilin beta)
- LKAAEAR1 (LKAAEAR motif containing 1)
- PRSS21 (serine protease 21)
- CEACAM19 (CEA cell adhesion molecule 19)
- CSMD3 (CUB and Sushi multiple domains 3)
- USP50 (ubiquitin specific peptidase 50)
- CPB2 (carboxypeptidase B2)
- ECM1 (extracellular matrix protein 1)
- SHBG (sex hormone binding globulin)
- HEATR9 (HEAT repeat containing 9)
- KCNK17 (potassium two pore domain channel subfamily K member 17)
- GALR3 (galanin receptor 3)
- LOC124903233 (uncharacterized LOC124903233)
- TBX22 (T-box transcription factor 22)
- MISP3 (MISP family member 3)
- GNGT2 (G protein subunit gamma transducin 2)
- PNLIPRP2 (pancreatic lipase related protein 2 (gene/pseudogene))
- CYP2C8 (cytochrome P450 family 2 subfamily C member 8)
- ZNF585B (zinc finger protein 585B)
- TSPAN8 (tetraspanin 8)
- GSR (glutathione-disulfide reductase)
- SCIMP (SLP adaptor and CSK interacting membrane protein)
- TLR2 (toll like receptor 2)
- CYP2F1 (cytochrome P450 family 2 subfamily F member 1)
- SVEP1 (sushi, von Willebrand factor type A, EGF and pentraxin domain containing 1)
- SLC35D3 (solute carrier family 35 member D3)
- TMEM132E (transmembrane protein 132E)
- ERICH6 (glutamate rich 6)
- SLC25A34 (solute carrier family 25 member 34)
- SFTA2 (surfactant associated 2)
- ITGB7 (integrin subunit beta 7)
- LRRC19 (leucine rich repeat containing 19)
- PAGE4 (PAGE family member 4)
- CLEC4G (C-type lectin domain family 4 member G)
- LOC124900192 (uncharacterized LOC124900192)
- POLE3 (DNA polymerase epsilon 3, accessory subunit)
- AMN (amnion associated transmembrane protein)
- VWA3A (von Willebrand factor A domain containing 3A)
- WBP4 (WW domain binding protein 4)
- CCM2L (CCM2 like scaffold protein)
- ASAP2 (ArfGAP with SH3 domain, ankyrin repeat and PH domain 2)
- ZNF92 (zinc finger protein 92)
- RAB40A (RAB40A, member RAS oncogene family)
- STARD5 (StAR related lipid transfer domain containing 5)
- NANOGP8 (Nanog homeobox retrogene P8)
- ICA1 (islet cell autoantigen 1)
- PNMA6A (PNMA family member 6A)
- CFAP20DC (CFAP20 domain containing)
- TIMP3 (TIMP metallopeptidase inhibitor 3)
- SHLD1 (shieldin complex subunit 1)
- SF3B2 (splicing factor 3b subunit 2)
- ARMCX6 (armadillo repeat containing X-linked 6)
- SV2C (synaptic vesicle glycoprotein 2C)
- C1QTNF6 (C1q and TNF related 6)
- LRIG1 (leucine rich repeats and immunoglobulin like domains 1)
- WDR44 (WD repeat domain 44)
- GRK7 (G protein-coupled receptor kinase 7)
- ABCB8 (ATP binding cassette subfamily B member 8)
- ITFG1 (integrin alpha FG-GAP repeat containing 1)
- VSTM4 (V-set and transmembrane domain containing 4)
- DISC1 (DISC1 scaffold protein)
- TUBD1 (tubulin delta 1)
- SHISAL2A (shisa like 2A)
- SLC4A1AP (solute carrier family 4 member 1 adaptor protein)
- SIK3 (SIK family kinase 3)
- ZBTB38 (zinc finger and BTB domain containing 38)
- ATP6V1B2 (ATPase H+ transporting V1 subunit B2)
- FAM227A (family with sequence similarity 227 member A)
- THAP1 (THAP domain containing 1)
- LHFPL5 (LHFPL tetraspan subfamily member 5)
- TMEM123 (transmembrane protein 123)
- ZNF266 (zinc finger protein 266)
- RBM12 (RNA binding motif protein 12)
- LRRC61 (leucine rich repeat containing 61)
- SERINC3 (serine incorporator 3)
- APOC1 (apolipoprotein C1)
- DCAF5 (DDB1 and CUL4 associated factor 5)
- ERG28 (ergosterol biosynthesis 28 homolog)
- NTHL1 (nth like DNA glycosylase 1)
- RUSF1 (RUS family member 1)
- RENBP (renin binding protein)
- TTC39B (tetratricopeptide repeat domain 39B)
- DYNC1LI1 (dynein cytoplasmic 1 light intermediate chain 1)
- EIF4EBP1 (eukaryotic translation initiation factor 4E binding protein 1)
- NPC1 (NPC intracellular cholesterol transporter 1)
- GLO1 (glyoxalase I)
- ZCCHC9 (zinc finger CCHC-type containing 9)
- BCAS1 (brain enriched myelin associated protein 1)
- ARMH3 (armadillo like helical domain containing 3)
- NR4A1 (nuclear receptor subfamily 4 group A member 1)
- FSTL5 (follistatin like 5)
- ALG14 (ALG14 UDP-N-acetylglucosaminyltransferase subunit)
- XKR9 (XK related 9)
- FBXO3 (F-box protein 3)
- NIBAN1 (niban apoptosis regulator 1)
- VPS8 (VPS8 subunit of CORVET complex)
- ATRIP (ATR interacting protein)
- PRELID2 (PRELI domain containing 2)
- ZSCAN5A (zinc finger and SCAN domain containing 5A)
- TPCN2 (two pore segment channel 2)
- CDK15 (cyclin dependent kinase 15)
- NOXRED1 (NADP dependent oxidoreductase domain containing 1)
- IL11RA (interleukin 11 receptor subunit alpha)
- MAGEA4 (MAGE family member A4)
- NOXO1 (NADPH oxidase organizer 1)
- PUS7L (pseudouridine synthase 7 like)
- GCLC (glutamate-cysteine ligase catalytic subunit)
- NPIPA2 (nuclear pore complex interacting protein family member A2)
- BAHD1 (bromo adjacent homology domain containing 1)
- CA11 (carbonic anhydrase 11 (inactive))
- MRI1 (methylthioribose-1-phosphate isomerase 1)
- DAGLA (diacylglycerol lipase alpha)
- ANAPC7 (anaphase promoting complex subunit 7)
- SMIM24 (small integral membrane protein 24)
- NTS (neurotensin)
- XXYLT1 (xyloside xylosyltransferase 1)
- TASOR (transcription activation suppressor)
- USP45 (ubiquitin specific peptidase 45)
- GPR173 (G protein-coupled receptor 173)
